Organism: Homo sapiens
Source: Enrichr library Sciplex Drug Perturbation Signatures 2025
Set type: genes differentially expressed after treatment with a drug or compound
Resource: https://jaspar.elixir.no/

Up-regulated or higher (500):
ABCC2 ABCC4 ABCD3 ABHD12 ABHD2 ABHD3 ABTB3 ACLY ACTN4 ACVR1B ACYP2 ADAM10 ADCY9 ADGRG6 AFDN AFF1 AFTPH AHCYL1 AHSA1 AK4 AKAP12 AKAP13 AKAP9 AKR1C1 ALPK2
ANKRD11 ANKRD17 ANKRD33B AP2A2 APOLD1 APTX ARB2A AREG ARHGAP17 ARHGAP21 ARHGAP42 ARHGEF12 ARID1B ARIH1 ARRB1 ARRB2 ARTN ASAP1 ASPM ASXL2 ATP1B3 ATP2A2 ATP2B1 ATP2C1 ATP6V0A1
ATP8B1 ATXN10 BASP1 BAZ2A BMPR1A BRAF BRD4 BRWD3 BTN3A3 BTRC CA12 CABLES1 CACNB2 CADM2 CADPS2 CALM1 CAMK2D CARMIL1 CBFA2T2 CCAR1 CCDC91 CCT3 CCT4 CCT7 CD99L2
CDC27 CDK6 CDYL CENPF CENPK CHD3 CHORDC1 CLASP2 CLIP1 CLU CMIP CNNM2 CNOT1 CNOT2 CNTN1 COL4A3 COL4A4 COPA COPB1 COPB2 COX6B1 CPEB2 CPEB4 CPLANE1 CREB3L2
CRIM1 CRTC3 CSGALNACT1 CTBP2 CTSB CUL2 CUL5 CUX1 CYP4F3 DAPK1 DARS1 DBF4B DCAF6 DCAKD DCP1A DDRGK1 DENND3 DGKG DHX36 DIS3L DLG5 DMXL1 DNAJA1 DNAJC12 DNAJC7
DNASE1 DOCK10 DPY19L1 DSG2 DYNC1H1 EBF1 EBPL EEA1 EGFR EIF2AK4 EIF3B EIF4B EMSY EPB41 EPS15 ESYT2 EVA1C EVI5 EYA3 FA2H FAM13A FARS2 FKBP4 FLNA FLNB
FLVCR1 FMN1 FNBP1 FNDC3A FOSL2 FOXK1 FXR1 G2E3 G3BP1 GBE1 GCLC GCLM GCNT2 GLG1 GLIS3 GLYR1 GMDS GNAS GPAT3 GPBP1 GPBP1L1 GRHPR GRIN2B GSTP1 GTF2I
GTF2IRD1 GULP1 HADHA HADHB HCFC1 HECTD4 HECW1 HELZ HERC4 HKDC1 HMGB1 HMMR HNRNPA1 HNRNPC HNRNPLL HNRNPU HP1BP3 HS6ST1 HSDL2 HSP90AA1 HSP90AB1 HSPA1A HSPA1B HSPA4 HSPA4L
HSPA8 HSPA9 HSPB1 HSPD1 HSPH1 IARS1 IFFO2 IGF1R IGF2R IKBKB IL1R1 IL6R INTS10 INVS IPO7 IREB2 ITSN1 JAK1 JARID2 KANK1 KATNBL1 KCTD3 KHDRBS1 KIAA0319 KIAA1549
KIF21A KIF3C KRT18 KRT8 KSR1 KTN1 LARGE1 LARP4 LINGO2 LMTK2 LNX1 LRCH3 LRPPRC LSM14A MAP2K2 MAP3K14 MAP7 MAPKAP1 MAST2 MB21D2 MBD5 MDM2 MED12 MEGF9 MEIS2
METAP2 MICAL3 MIS18BP1 MLXIP MON2 MPRIP MSI2 MUC5AC MXD4 MYLK MYO10 MYO1B NANS NBAS NBEA NBEAL1 NCKAP5 NEDD4L NETO2 NINL NIPBL NLK NOTCH3 NOVA1 NPLOC4
NPRL3 NR5A2 NRBP1 NRCAM NRIP1 NT5C3A NUMB NUP153 OPN3 OSBPL8 OSBPL9 PABPC1 PACS1 PALLD PALS2 PARP4 PARPBP PAWR PCDHB16 PCGF5 PCSK5 PDE10A PDE7A PDGFD PDS5A
PELI2 PHACTR4 PHC3 PHLPP1 PIGN PIK3CA PIKFYVE PIP4K2A PIP5K1A PIR PITPNB PKN2 PLCH1 PLOD1 PLPP1 PPA2 PPDPF PPME1 PPP1R12B PRKAG2 PRMT3 PRSS23 PSME4 PSPH PTBP2
PTGR1 PTP4A1 PTPN14 PTPRF PTPRJ RAB10 RACK1 RAD23B RARB RASSF6 RB1CC1 RBBP6 RBFOX3 RBM47 RCC1 REV3L RHOT1 RILPL1 RIMKLB RNF19A ROCK2 RPL12 RPL13A RPL15 RPL18
RPL19 RPL23A RPL27A RPL28 RPL29 RPL31 RPL34 RPL37 RPL37A RPL39 RPL4 RPL6 RPL8 RPLP0 RPLP1 RPLP2 RPS11 RPS16 RPS19 RPS2 RPS21 RPS29 RPS3 RPS4X RPS5
RPS6 RPS6KA3 RPS7 RPS8 RPS9 RPSA RSRC1 SBNO1 SCARB1 SDK2 SEC31A SELENOI SEPTIN6 SEPTIN9 SETD2 SETD5 SFTPA2 SFXN5 SH3KBP1 SIK3 SLC16A4 SLC22A3 SLC22A5 SLC35D2 SLC3A2
SLC67A1 SLC7A5 SLX4IP SMAD3 SMAD5 SMG1 SMG6 SNAP25 SNX5 SPATS2 SPATS2L SPINT2 SRGAP1 SRP72 SRRM2 SRSF4 STAT3 STIP1 STK24 STK38 STRN3 SVIL SYBU SYNE2 SYT1
TAB2 TACC2 TAF15 TANC2 TASOR2 TBC1D14 TBK1 TEAD1 TENM3 TENT2 TFDP2 TGFB2 THEM4 TJP1 TKT TM4SF20 TM4SF4 TMEM120B TMEM131 TMOD3 TMPRSS4 TNPO1 TNRC6A TP63 TPD52L1
TPR TPT1 TRIML2 TSLIG1 TTC27 TTC28 TTC7A TUT4 TXNRD1 UBA52 UBAP1 UBAP2 UBE2G1 UBE2H UBE2K UBR2 UBR5 ULK1 UNK URI1 USO1 USP34 USP47 USP9X UTP20
VPS13B VPS4B VWA8 WSB1 WWC3 XPO7 YAF2 YLPM1 YWHAB YY1AP1 ZBTB1 ZBTB20 ZBTB38 ZC3H14 ZCCHC2 ZCCHC8 ZFR ZFYVE16 ZMYM4 ZNF146 ZNF207 ZNF292 ZNFX1 ZRANB3 ZSWIM6

Down-regulated or lower (500):
GALNT15, ZNF618, NCEH1, TGOLN2, FAM222B, ITGB1, OSMR, STX8, STK39, AFF4, ZFP36L1, ETF1, ACTN1, GPCPD1, FOSL1, ZNF704, PCNX2, CYB5B, GATAD2A, PLEKHH2, RNF145, LUC7L, DOCK5, DCBLD2, LIMS1,
TPM4, SUMF1, RHOA, KIF13B, ACTR3, CPLX2, TNRC6B, UBL4A, LPP, UBASH3B, FILIP1, NTN4, HIF1A, DENND5B, SKIL, MUSK, MAGI3, MAP3K20, LASP1, PRKCA, MED13L, LGALS12, ADD3, PPM1H, YWHAE,
ALDH3A2, ERC2, YWHAZ, SQSTM1, BAZ2B, WWOX, PDE7B, CYP2S1, POLR2L, DNAH14, PLD5, GRB2, PTPN3, SLA2, ALDH3A1, ITGB5, SUZ12, FTL, PHF12, SHANK2, HNRNPL, BRD10, TANGO6, PLAUR, POU2F1,
SPRED2, CEP112, EFTUD2, PTMS, LAMA5, NFATC2IP, TRAPPC9, SLC7A11, KRT7, MPZL1, S100A4, CD44, ECT2, MED29, TOP6BL, MGST1, IER3, ADIPOR2, USP53, CEP170, AOPEP, WDPCP, SH3PXD2A, FTH1, TM4SF1,
DOCK1, PAFAH1B1, SSR2, ARPC2, ETV6, TMTC2, DNAJC1, EMC3, PA2G4, FGA, FNDC3B, SLC38A2, SEPTIN10, ECE1, CYRIB, LRP10, ZNF710, STX1A, ANXA1, IGFBP4, PTRH2, DNAJC3, MCU, NHS, DTNB,
SLC35F3, PCNX4, NHSL1, SLCO3A1, SLC25A21, ABR, CTDSPL, METTL16, BMPR1B, RIN2, MKI67, PDZD8, DIP2B, AKR1B10, SMYD3, CLIP2, SLC12A2, ANTXR1, PER2, AGR2, PFKFB3, FKBP5, NF1, GRB14, UBTF,
MAP1B, EDN1, CACNA1D, SERINC5, HMGA2, P4HB, SCD, NSD3, SIN3A, DIAPH2, NQO1, CACNA2D1, RTN3, MYCBP2, ACSL3, MRTFA, BCL2L1, HEATR5A, LMNA, SHLD1, LCOR, TASOR, EXOC6B, MAPK1IP1L, PRKDC,
MORC4, POTEF, DNAAF9, PTPN12, PPIB, MYADM, TBC1D5, SYT17, ZFHX3, FAM107B, CPNE4, AUTS2, EPB41L1, NCOA7, PDK4, SREBF1, RNF213, RPH3AL, METTL15, ANO6, APBB2, DOCK9, CEACAM6, AKAP10, PAPPA,
ITGA3, FMNL2, PPCDC, NCOR2, ZFAND3, HSPA5, THSD4, FN1, FAM120C, GALNT10, TUBD1, ITGA6, MKLN1, SPIRE1, HIPK2, S100A6, ACTG1, GSK3B, ABCC3, THOC2, THSD7A, ALKBH5, PDE4B, IGSF1, COMMD1,
CKAP4, EIF4G1, ARHGAP18, TNFRSF1A, CDC42BPA, MTUS1, SLC22A23, KCNT2, VPS53, BSG, EML4, TNFSF15, BAIAP2L1, ALDH2, EPS8, MAML3, ANK3, LPGAT1, LDHA, NR1D2, RPN1, TNFRSF10B, RTTN, STAU2, FAF1,
MORF4L1, DUSP4, LCLAT1, SRBD1, DAD1, MFSD6, KIFC3, VASP, PHACTR2, PLA2G4A, MAN1B1, ATP5MC1, TUBA1B, IRS2, DKK1, SIPA1L3, PCED1B, ZNRF3, CTSD, RAP1GAP2, PLCB1, RERE, PAQR5, CP, PDLIM5,
PGRMC1, LOC112694756, PARD3, HM13, OPA3, NCOA2, ATXN1, PLD3, ZCCHC7, CERS6, CD151, SERPINE1, NCOA1, MYO1E, PKM, DYRK1A, SLC4A7, ARL15, KYNU, TMEM123, MYO6, YAP1, PON2, MGLL, LITAF,
EZH2, H3-3B, INPP4B, PLEKHA5, CAVIN1, BRI3BP, RAP1B, EGR1, ELMO1, PDE4D, PSMD11, BPTF, RORA, UGGT2, RABGAP1L, DSTN, PHKB, TAGLN2, AHNAK2, TUBB, SKA2, NPAS2, SH3RF1, BMPR2, FGFR1,
ARL4C, CLASP1, POC1B, XRCC5, ZNF609, COX8A, ERRFI1, AK1, STARD7, RAD51B, ANKFY1, PLOD2, BMERB1, NLN, SLC2A13, CYP20A1, LUC7L3, FAM135A, FADS2, SSR3, MTHFD1L, ANXA4, TRERF1, ADCY8, SMAD6,
CTCF, PMEPA1, ROBO1, TMSB10, COL5A2, ARHGDIA, ELF3, FBXL17, ENO1, EFNA5, TBC1D8, PKN1, CNTNAP3B, RTN4, IDE, TFPI, PRKCE, CHST11, EZR, WDFY2, TPM3, SPTBN1, EIF4G3, PLCB4, LRMDA,
EPAS1, KLF7, NCOA3, CYP24A1, BRCA1, ALDH1A1, NECTIN2, AKT3, CFH, MAP4K4, POLR2A, TAF3, NFIA, SND1, CNTNAP3, LRP8, PCYOX1, THADA, SOCS6, INTS7, AGAP1, SLC39A11, VMP1, BHLHE40, LDLRAD4,
OSBPL10, TOP3A, DOCK4, LRRK2, ARHGAP26, LPAR1, PDE8A, SNTB2, CSNK2A2, VCAN, RNASE12, SMARCC1, PTP4A2, NSD2, NNMT, USP32, FAM193A, TPI1, IQGAP1, NRP1, ARID2, HIP1, SLC35B4, CALR, TACC1,
MYO1D, GABRB3, FCGBP, LRRFIP1, ATP1B1, LRP5, WDR26, FBXL7, BRCA2, GLS2, FGD6, EXOC6, MYO9A, CADM1, GNAQ, GPATCH2, EPHX1, ATRN, BICC1, GLI2, SLC23A1, GAN, PRKCSH, APP, JMJD1C,
PSD3, MFHAS1, KLF3, TSPAN15, GAPDH, MAP3K1, NEDD4, SIPA1L1, TBC1D22A, MCPH1, XPR1, PMS1, TSPAN14, GPX2, GRAMD1A, PITPNC1, TCF7L2, PDIA6, CCDC88A, SETBP1, EGLN1, TRIM37, ACER3, PPARG, RFWD3,
ADAMTS10, VIM, CST3, ANO10, GNPDA1, PTPN2, SLC38A1, TUBGCP5, LATS2, ARHGEF28, WWTR1, NR4A1, NOSTRIN, CST1, RBMS1, PRG2, SPECC1, CLDN2, KRT81, PDXK, NUCKS1, GPRIN3, PDIA4, PLEC, IGSF11

Gene set: A549 TANESPIMYCIN 1ΜM 24H
